Gene list: LJP005 HEPG2 24H-CYT387-10
Species: Homo sapiens
Database: Enrichr library LINCS L1000 Chem Pert
Set type: genes differentially expressed after treatment with a drug or compound
Resource: https://clue.io/

Up-regulated or higher (69):
ADGRE5, ALDH2, ALDH3A1, AMDHD2, AMFR, CASP2, CCL19, CD24, CD59, CD8A, CDKN1C, COL11A1, COL9A3, CRISP3, CYFIP2, DDC, DDR1, DST, EIF2S3, EIF5A, FUCA1, GPC3, GSTA1, GZMK, HMGCS2,
HNRNPL, IFITM1, IGFBP5, IGKV1-5, INPP4B, ITGA6, ITM2A, KIF5C, KLHL21, KRT14, LEF1, MAP7, MARCKS, MYLK, NTRK2, PCDH9, PLBD1, PLEKHB1, POU2AF1, PRKCQ, PRKCZ, PTCH1, RABGAP1L, RCAN1, RRAGD,
SELENOP, SELL, SERPINA1, SERPINI1, SIRT3, SLC27A2, SPTBN1, SQOR, SRSF6, STK10, TCF4, TFF3, TMT1A, TRBC1, TSPAN13, TSPAN8, TXNIP, UGT8, VAV3

Down-regulated or lower (36):
- ACKR3 (atypical chemokine receptor 3)
- ALDH7A1 (aldehyde dehydrogenase 7 family member A1)
- ALOX5AP (arachidonate 5-lipoxygenase activating protein)
- CAST (calpastatin)
- CD55 (CD55 molecule (Cromer blood group))
- CDO1 (cysteine dioxygenase type 1)
- CEP15 (centrosomal protein 15)
- CES1 (carboxylesterase 1)
- DACH1 (dachshund family transcription factor 1)
- DSTN (destrin, actin depolymerizing factor)
- FGFR4 (fibroblast growth factor receptor 4)
- FKBP1B (FKBP prolyl isomerase 1B)
- GINS1 (GINS complex subunit 1)
- GRB7 (growth factor receptor bound protein 7)
- ITGB1BP1 (integrin subunit beta 1 binding protein 1)
- LUM (lumican)
- MREG (melanoregulin)
- MSLN (mesothelin)
- NRCAM (neuronal cell adhesion molecule)
- OBSL1 (obscurin like cytoskeletal adaptor 1)
- PBX1 (PBX homeobox 1)
- PPP2R3C (protein phosphatase 2 regulatory subunit B''gamma)
- PPP2R5E (protein phosphatase 2 regulatory subunit B'epsilon)
- RARRES2 (retinoic acid receptor responder 2)
- RND3 (Rho family GTPase 3)
- S100A8 (S100 calcium binding protein A8)
- SDC2 (syndecan 2)
- SERPINF1 (serpin family F member 1)
- SLC5A6 (solute carrier family 5 member 6)
- SNRPB (small nuclear ribonucleoprotein polypeptides B and B1)
- TFAP2A (transcription factor AP-2 alpha)
- TMEM158 (transmembrane protein 158)
- TPM4 (tropomyosin 4)
- TRIB3 (tribbles pseudokinase 3)
- TUBB6 (tubulin beta 6 class V)
- TXNDC9 (thioredoxin domain containing 9)
